LJP006 HCC515 24H-PHA-793887-10
Homo sapiens, Enrichr library LINCS L1000 Chem Pert

Set type: genes differentially expressed after treatment with a drug or compound
Resource: https://clue.io/

Up-regulated or higher (140):
- IL7R (interleukin 7 receptor)
- GPR137B (G protein-coupled receptor 137B)
- TOP1 (DNA topoisomerase I)
- ZNF304 (zinc finger protein 304)
- HMOX1 (heme oxygenase 1)
- RIOK3 (RIO kinase 3)
- TSPAN7 (tetraspanin 7)
- SAT1 (spermidine/spermine N1-acetyltransferase 1)
- MPPED2 (metallophosphoesterase domain containing 2)
- MAP1LC3B (microtubule associated protein 1 light chain 3 beta)
- TIAM1 (TIAM Rac1 associated GEF 1)
- MIR22HG (MIR22 host gene)
- CTTN (cortactin)
- MAFF (MAF bZIP transcription factor F)
- RIPK2 (receptor interacting serine/threonine kinase 2)
- TUBB2B (tubulin beta 2B class IIb)
- LST1 (leukocyte specific transcript 1)
- ARPP19 (cAMP regulated phosphoprotein 19)
- H2BC5 (H2B clustered histone 5)
- LAMP1 (lysosome associated membrane protein 1)
- ZBTB43 (zinc finger and BTB domain containing 43)
- PRKAG2 (protein kinase AMP-activated non-catalytic subunit gamma 2)
- AP3S1 (adaptor related protein complex 3 subunit sigma 1)
- REG1A (regenerating family member 1 alpha)
- COL11A1 (collagen type XI alpha 1 chain)
- EPB41L3 (erythrocyte membrane protein band 4.1 like 3)
- BCL10 (BCL10 immune signaling adaptor)
- RAB2A (RAB2A, member RAS oncogene family)
- SPEN (spen family transcriptional repressor)
- PER2 (period circadian regulator 2)
- CTSA (cathepsin A)
- ZBTB10 (zinc finger and BTB domain containing 10)
- AOC1 (amine oxidase copper containing 1)
- ZNF211 (zinc finger protein 211)
- PALLD (palladin, cytoskeletal associated protein)
- CYP51A1 (cytochrome P450 family 51 subfamily A member 1)
- MICAL2 (microtubule associated monooxygenase, calponin and LIM domain containing 2)
- CYBB (cytochrome b-245 beta chain)
- ZNF587 (zinc finger protein 587)
- RNF114 (ring finger protein 114)
- MAF (MAF bZIP transcription factor)
- YWHAZ (tyrosine 3-monooxygenase/tryptophan 5-monooxygenase activation protein zeta)
- SDC4 (syndecan 4)
- VDAC1 (voltage dependent anion channel 1)
- RPIA (ribose 5-phosphate isomerase A)
- CLIC4 (CLIC family member 4)
- AIF1 (allograft inflammatory factor 1)
- F13A1 (coagulation factor XIII A chain)
- ARL8B (ARF like GTPase 8B)
- PRSS8 (serine protease 8)
- FOSL1 (FOS like 1, AP-1 transcription factor subunit)
- MCL1 (MCL1 apoptosis regulator, BCL2 family member)
- EFNB2 (ephrin B2)
- ZNF12 (zinc finger protein 12)
- VAMP8 (vesicle associated membrane protein 8)
- RAB11FIP1 (RAB11 family interacting protein 1)
- HSPB8 (heat shock protein family B (small) member 8)
- APLP2 (amyloid beta precursor like protein 2)
- C6orf62 (chromosome 6 open reading frame 62)
- CTSB (cathepsin B)
- MAFB (MAF bZIP transcription factor B)
- ZNF136 (zinc finger protein 136)
- SERTAD2 (SERTA domain containing 2)
- GM2A (ganglioside GM2 activator)
- TUBB2A (tubulin beta 2A class IIa)
- XIST (X inactive specific transcript)
- ATP6V1C1 (ATPase H+ transporting V1 subunit C1)
- NRIP1 (nuclear receptor interacting protein 1)
- SEC24A (SEC24 homolog A, COPII component)
- TICAM1 (TIR domain containing adaptor molecule 1)
- ATG12 (autophagy related 12)
- EMC3 (ER membrane protein complex subunit 3)
- FASTKD5 (FASTK mitochondrial RNA regulator 5)
- ZNF91 (zinc finger protein 91)
- JAG1 (jagged canonical Notch ligand 1)
- SLC30A1 (solute carrier family 30 member 1)
- VEGFA (vascular endothelial growth factor A)
- ELL2 (elongation factor for RNA polymerase II 2)
- NDRG1 (N-myc downstream regulated 1)
- IDS (iduronate 2-sulfatase)
- PTX3 (pentraxin 3)
- ZNF586 (zinc finger protein 586)
- PNMA1 (PNMA family member 1)
- TPP1 (tripeptidyl peptidase 1)
- MAP2K3 (mitogen-activated protein kinase kinase 3)
- EMP3 (epithelial membrane protein 3 (MAM blood group))
- SIK3 (SIK family kinase 3)
- ZNF419 (zinc finger protein 419)
- PRNP (prion protein (Kanno blood group))
- USP36 (ubiquitin specific peptidase 36)
- ATP2B1 (ATPase plasma membrane Ca2+ transporting 1)
- SOX9 (SRY-box transcription factor 9)
- PLEKHB2 (pleckstrin homology domain containing B2)
- CYTL1 (cytokine like 1)
- TRIO (trio Rho guanine nucleotide exchange factor)
- PLEKHF2 (pleckstrin homology and FYVE domain containing 2)
- H2AC6 (H2A clustered histone 6)
- MXI1 (MAX interactor 1, dimerization protein)
- ZFR (zinc finger RNA binding protein)
- FRS2 (fibroblast growth factor receptor substrate 2)
- BCAT1 (branched chain amino acid transaminase 1)
- SLCO2A1 (solute carrier organic anion transporter family member 2A1)
- CEACAM6 (CEA cell adhesion molecule 6)
- ZNF134 (zinc finger protein 134)
- RNF11 (ring finger protein 11)
- RSL1D1 (ribosomal L1 domain containing 1)
- ZNF264 (zinc finger protein 264)
- FOXJ3 (forkhead box J3)
- DCTN4 (dynactin subunit 4)
- UBXN4 (UBX domain protein 4)
- SLC6A8 (solute carrier family 6 member 8)
- IL6ST (interleukin 6 cytokine family signal transducer)
- PHLDA2 (pleckstrin homology like domain family A member 2)
- DUSP10 (dual specificity phosphatase 10)
- CD86 (CD86 molecule)
- TIPARP (TCDD inducible poly(ADP-ribose) polymerase)
- SPAG9 (sperm associated antigen 9)
- COTL1 (coactosin like F-actin binding protein 1)
- CD52 (CD52 molecule)
- GNA13 (G protein subunit alpha 13)
- FEM1C (fem-1 homolog C)
- RNMT (RNA guanine-7 methyltransferase)
- MME (membrane metalloendopeptidase)
- H4C8 (H4 clustered histone 8)
- BAG3 (BAG cochaperone 3)
- TM9SF3 (transmembrane 9 superfamily member 3)
- RIT1 (Ras like without CAAX 1)
- ADIRF (adipogenesis regulatory factor)
- PLAU (plasminogen activator, urokinase)
- MAOA (monoamine oxidase A)
- STK39 (serine/threonine kinase 39)
- HBEGF (heparin binding EGF like growth factor)
- ZNF468 (zinc finger protein 468)
- CCDC92 (coiled-coil domain containing 92)
- CLU (clusterin)
- REEP5 (receptor accessory protein 5)
- CYLD (CYLD lysine 63 deubiquitinase)
- SAMD4A (sterile alpha motif domain containing 4A)
- S100P (S100 calcium binding protein P)
- CCDC6 (coiled-coil domain containing 6)

Down-regulated or lower (183):
RACGAP1, PSMG1, TSPAN8, RRM2, IGL, MRPL12, TPM2, DTL, AKAP7, CCNA2, RHOBTB3, BRCA1, COL3A1, NCAPG, GTSE1, MCM4, MKI67, IDH2, CENPF, AARS1, AEBP1, SMC4, CENPE, HJURP, PBK,
TPX2, CEP55, RFC4, FEN1, VAV3, MSH6, MCM2, CMAHP, CA12, TMEM97, RFC3, TACC3, IGLL3P, NMI, PLK1, INPP4B, NES, MCM10, SMC2, PROM1, JCHAIN, ITM2A, MSH2, NR2F2, H4C3,
MCAM, PBX1, KRT5, KIF15, RGS2, AKR1C3, ASPM, TNS3, AURKB, HSPA8, CCND3, PDE4B, FANCG, TUBG1, SUV39H1, PCLAF, IGHM, GAS1, TMPO, NDC80, FANCI, DLGAP5, RRM1, ETV1, MCM5,
TTK, VRK1, NEIL3, TPBG, AZGP1, KRT14, SPC25, VCAN, EZH2, HMGB1, RAD51AP1, USP1, CENPA, TSPAN13, HMMR, CDC6, KIF11, CDK1, CKS2, TUBB4B, KIF14, SFRP1, SPDL1, MCM7, SIK1,
HMGB2, CCNB2, BUB1, ECT2, LDHB, RFC5, PRC1, GINS1, GABRP, DCN, INTS3, SRSF7, LUM, MAD2L1, ITGB3BP, PXDN, DNAJC9, CDC20, MYB, PLK4, H2AX, NCAPG2, HPF1, DDIT4, SEPHS1,
NEK2, PCNA, CDC25A, LTF, ANP32E, JADE2, COL5A1, KIF23, SCGB1D2, PRIM1, SCGB2A2, KRT15, IFI16, KIF20A, ZWINT, POLE2, NCAPH, IGFBP6, HSPA2, PIP, PTPRK, KIF4A, BIRC5, CCNF, RNASEH2A,
TYMS, MCM6, AKR1B10, RARRES1, MZB1, CD24, MCM3, MGP, KIF18B, VTCN1, AMIGO2, MX1, ALDH1A1, TLE4, CALR, CDCA3, FOXM1, YKT6, POLA2, TCF4, SKP2, AURKA, LMNB1, MELK, GINS2,
TNFSF10, C2CD5, CENPU, TOP2A, IGFBP4, KPNA2, SPTBN1, FANCL
